MED31
Homo sapiens, CM4AI KOLF21J CRISPRi Gene Perturbation Atlas, Harmonizome

Up-regulated genes (274):
ABCG2, ACTL6B, ACVR1, ADAM12, ADAM28, ADH6, ADHFE1, ADRA1A, AGAP9, AK4, AKAP3, ALKBH6, AMDHD1, AMIGO1, ANKRD37, APOBEC2, APOBEC3B, APOL6, ARHGDIG, ARPIN, ARRDC2, ATXN7L2, BAALC, BCLAF3, BKGD,
BLOC1S3, BPIFB1, BST1, BTBD18, BTNL9, C17orf78, C1orf216, C1orf74, C1QL1, CACNA1I, CACNG5, CAMK1, CATSPERD, CCDC160, CCDC175, CCDC192, CCDC68, CCDC71L, CCDC80, CCNE2, CD300A, CD40, CD48, CDADC1, CEACAM1,
CEBPE, CENPVL3, CEP126, CEP19, CFAP210, CHST13, CLDN20, CNTN5, CSPG5, CTHRC1, CTSK, CYP27C1, CYP2A13, CYP2J2, CYP3A5, DAAM2, DBP, DEGS2, DLL1, DNAJB4, DPEP3, DRC12, DUSP2, EBF1, EFCAB8,
EID3, ELAC1, ELL3, ENOX1, ENPP6, EPHA3, EPHX4, ERAL1, ETNPPL, EVI2A, FES, FILIP1, FIMP1, FMC1, FNDC11, FRMPD4, FUT6, GAS2L1, GBP3, GFRA3, GGN, GMIP, GPR155, GPR20, GPRASP3,
GPRIN2, GREM2, GRM2, GRM4, GSG1, H2AC16, H4C9, HAPLN1, HDAC8, HIGD1A, HLA-F, HNMT, HPGD, HSBP1L1, HSD11B1, HYPK, IAPP, ID4, IER5, IGSF6, IL17RC, INMT, IP6K1, IRF2BP1, IRX4,
ITPRID1, JAKMIP1, KCNB1, KCNIP2, KLHDC2, KLHL10, KLHL32, KYNU, LDLRAD2, LEMD1, LGALS9, LOC112694756, LONRF2, LOX, LXN, LYPD1, MAPK15, MAPT, MEIOB, METTL2A, MFAP4, MKNK1, MMP11, MMP15, MNMIP1,
MOAP1, MST1R, MTCP1, MYBPC1, MYT1L, NCAPD2, NCMAP, NEMP2, NFE2, NFE2L3, NINJ2, NKAP, NLRP3, NME5, NOB1, NR4A2, NR5A2, NRSN2, NTRK3, NXPH4, ONECUT2, OTOGL, OTUB2, OTX1, P2RX6,
P2RY12, P2RY13, PABPC5, PAOX, PCDHA5, PCDHGA1, PCDHGA2, PCYOX1L, PDGFB, PHACTR1, PHF23, PIGF, PIGU, PIWIL4, PKD2L2, PKP3, PLAC8L1, PLPP7, PP2D1, PPEF1, PPFIA4, PPM1L, PRKAB1, PROK2, PSTPIP2,
PXMP4, PYGO1, RAI2, RAP2B, RASSF5, RBP2, RHBDF1, RILP, RPS21, RTL4, SACK1E, SBSPON, SCAP, SCGB3A2, SCN8A, SCPEP1, SCRG1, SEMA3F, SEZ6, SGCZ, SH2D4B, SIAE, SIK3, SLC10A1, SLC22A1,
SLC35C1, SLC3A1, SLC44A1, SLC7A9, SNCB, SPDYE16, SPEF1, SPRR2F, SPTBN2, SRPK3, STAC2, STK31, STK32A, STPG3, SVOP, SYN3, TBP, TCL1A, TDG, TEX101, THUMPD2, TICAM1, TIFA, TIRAP, TLL1,
TMC1, TMEM200B, TMEM204, TMEM215, TMEM233, TMEM81, TMPRSS9, TNFRSF19, TRAF1, TRIM3, TTYH2, YEATS4, ZBTB44, ZFP69, ZMYM4, ZNF17, ZNF26, ZNF410, ZNF528, ZNF57, ZNF593, ZNF607, ZNF776, ZNF780A
